Gene list: AF-33-HJ54_0.1uM
Species: Homo sapiens
Database: Harmonizome dataset NIBR DRUG-seq U2OS MoA Box Gene Expression Profiles
Description: Dose=0.1uM, 7-chloro-N-cyclohexyl-1-(2-morpholinoethyl)-4-oxo-1,4-dihydroquinoline-3-carboxamide, CNR2 agonist targeting CNR2 (Novartis, 16086891)
Link: https://pubchem.ncbi.nlm.nih.gov/compound/16086891
Set type: drug perturbation
Association: gene-drug perturbation associations by differential expression of gene following drug perturbation
Measurement: gene expression by RNA-seq

Increased expression (4):
- PGP (phosphoglycolate phosphatase)
- LSM7 (LSM7 homolog, U6 small nuclear RNA and mRNA degradation associated)
- HSPB1 (heat shock protein family B (small) member 1)
- TMEM258 (transmembrane protein 258)
